Organism: Homo sapiens
Source: Harmonizome dataset NIBR DRUG-seq U2OS MoA Box Gene Expression Profiles
Set type: drug perturbation
Association: gene-drug perturbation associations by differential expression of gene following drug perturbation
Measurement: gene expression by RNA-seq

Decreased expression (3):
- ZNF740 (zinc finger protein 740)
- MAGED1 (MAGE family member D1)
- RPS29 (ribosomal protein S29)

Gene list: BE-73-EJ14_10uM
Dose=10uM (Novartis)
